SRF (DataSet_02_21)
Homo sapiens, KnockTF

Method: differential expression after knockdown or knockout of a transcription factor or cofactor; direction is not given

Most changed genes, in the source's order (500):
DNAH11, LMAN1L, WWC1, CNTN2, AP1M2, CD96, ITIH3, BCAR4, UST, NOS1, ALDH7A1, TBX15, EXD1, TNNT2, FGF1, NRXN3, SIPA1L2, ZNF683, COBLL1, PATJ, KLK3, NANOS2, ZNF365, KCNE4, ATCAY,
PRKCH, ACOX2, DMRTC2, ADAMTS2, FGD5, GSDMA, OR5AK2, GCNT3, FAM135B, CLVS1, MYOZ3, MPO, CPLX2, DNAI3, GPR152, CLLU1, F2, ATP1A2, CHRFAM7A, CHRNB4, ETS1, TNFRSF11A, ACSM2B, SORBS2, GFPT2,
ST6GALNAC3, LAX1, MGLL, DPPA4, NELL1, CLEC17A, CAGE1, HS3ST5, ADAMTS12, NOVA1, LIMS2, EYA4, NLGN4X, NHSL1, RBMS3, ACMSD, SV2C, SGSM1, CDH5, IGFL4, CELSR1, NCAM1, IRF5, WBP2NL, ABCB11,
SLC19A3, CDYL2, CNGB1, CHIT1, EPS8, PDE7B, RARRES1, SLC22A14, DACT2, MYOT, ELAVL3, ADCY2, ASPG, KCND3, KIAA1671, INSL3, PSG6, CPLX4, RBM24, WDFY4, SFTPB, UACA, AKR1D1, CRYGN, NHERF4,
LAMA2, CHST8, DMGDH, TMEM132A, ATP2C2, CYP2B6, SLC1A3, KIR3DX1, LRRTM2, LINC02145, DCX, HRH2, GRIK3, CRX, ENOX1, GSTM5, CPM, MYO10, PLPP3, C1QTNF7, TBC1D29P, ESPNP, KRTAP10-10, SHROOM3, MYOM3,
KIF2B, EPHA10, EDA2R, ISM2, KANK4, LAMA1, EPHA5, DPP10, THSD4, SERPINB13, CD302, POU5F2, CCL3L3, FCRL2, KRT7, PAWR, C10orf67, SLC22A6, SLC22A16, SALL4, COL20A1, CUX2, FGF12, TNS3, FAM20C,
CXCR2, SEPTIN10, LILRB4, FAM111B, DMKN, SLC6A20, ANKS1B, NID2, SLC4A9, ADAM30, SLC16A2, ANKK1, DEFB124, EVPL, VASH2, MOBP, ARHGEF15, UPB1, EPN3, FGF23, SOX9, PADI3, ANK2, PLOD2, FBXW10,
CBLIF, LILRB5, ADCYAP1R1, PHLDB2, CAMK2B, PPP1R3C, APOL5, CD180, STAMBPL1, PPFIA2, ZBTB8A, MS4A7, CELP, SH2D4B, FOXE1, TACSTD2, LSAMP, KRTAP5-8, PTH1R, OR5C1, GPR179, EDN2, MTUS1, DENND2A, C6orf15,
TCL1A, MSLN, APBA1, OTOF, ATP10B, TP53AIP1, GRIP2, TMEM108, PPP1R1C, GABRA2, GRIA1, PYHIN1, ZNF793, DOCK5, GREB1L, TRIM40, YAP1, ZNF418, VCAN, PRODH, GGT6, MRGPRD, AGXT, NLRP12, WWTR1,
TMC2, CIROZ, TMPRSS2, KCND2, PNMA2, PROM2, GALNT9, KAAG1, LTF, ESR1, MEFV, SLC12A8, FPGT-TNNI3K, PTPRZ1, VWF, PTGIS, PDE6A, HIGD2B, KRT39, SSTR3, KRTAP5-3, LCT, FUT5, FMN1, OR4D9,
GRIK2, CYS1, LOC388942, HTR3E, OPRM1, SLC25A47, CEACAM6, LHX2, ABCG1, A2ML1, NPR1, KSR2, C16orf54, SLC36A3, PGA5, JPH1, SLC5A9, FAM50B, TGM4, GLDC, ODF4, ALCAM, GRHL2, ADRA1A, BEST4,
KRT9, CACNA1E, SHISA9, FLVCR2, MCHR1, PDLIM3, TFPI2, MS4A6A, GABRR2, RAX, PARVG, FNDC1, WDR72, SHISA2, CYP26C1, NWD1, ARMCX4, SIGLEC15, FLJ45079, LOC440700, CARD18, CALD1, HRH1, DBIL5P2, NRP2,
TAGAP, OR2V2, CCL27, ST18, TMTC1, C16orf89, SGMS2, CYP4F3, OR6V1, DAB2IP, PAG1, LRGUK, TNNI1, TGFBR2, NLRP7, MUC21, MAN1C1, C9orf43, CORIN, FAM177B, CMTM2, LEP, GPR174, CDHR4, KCNMA1,
HUNK, MSR1, KCNQ1, LZTS1, ATRNL1, CLIC5, DPYSL3, KLHL31, CXCL9, ARK2C, GPR32, L3MBTL4, EPHB1, SLC6A1, TMEM63C, ODAD2, DCLK2, CFAP65, SLITRK6, PAX5, LHFPL5, GIMAP1, CCL26, NR5A2, FAM138D,
LYPD4, APBB1IP, SPAM1, CYP26B1, GRM4, GDF5, SPNS3, FAM3B, PNMA8B, ANTXRL, TBX3, DPYSL4, LY6D, PLA2G2A, HLA-DMB, SERPINB5, USHBP1, ARSI, RIPPLY1, CFAP276, ZBTB20, GAS7, LAMA4, FGR, NOL4,
GUCY2F, LIN7A, DNAH7, PLEKHG1, XG, NKD1, RORC, ACTC1, FCGR3B, IVL, KCNV1, NPAS2, RXFP4, SLC9A4, PRSS55, SPATA12, IL1RAP, ADA2, GNG3, SLC22A11, CLMN, FA2H, SPATA21, ITIH1, DSP,
SIGLEC7, SPSB4, NPHP1, MCOLN3, ALOX15, CTLA4, OR51E2, B3GALNT1, ZSCAN4, ARHGEF37, KRT16, LCTL, EBF2, LOC100130950, PSORS1C1, TAAR8, AZGP1, NLRP3, RBP3, AUTS2, POU2F3, CCL22, CTRC, IL20RA, TNC,
LILRB1, TFEC, RBPJL, F10, DIPK2B, VAX1, SCN2B, MKX, KRT78, CDH2, FPR2, OTOP3, KIRREL1, GJB5, BNIP5, HLA-DOA, C1QTNF5, MYCNOS, FLJ12825, GNGT1, S1PR4, PPP1R1B, CIMIP2A, GRAMD1B, NCAN,
PRTN3, FFAR3, ZNF880, SCNN1A, COL10A1, PRDM14, CLDN2, ZNF91, TLR5, TSPAN12, HEG1, CNTNAP4, CCR1, LRRTM4, LIAT1, LAYN, SLC28A1, FMO4, PLA2G2F, OLAH, ATP8B1, PART1, SHANK2, ASB18, RNF186,
DPP6, POU3F1, SLC17A9, SLC6A4, HTR2B, KIRREL3, ANG, LRRN3, RPGRIP1, FGFR2, SDK2, SIDT1, RPH3A, DAZL, SLC26A8, TNR, CD2, POM121L9P, IL2RA, SEMA6D, MYPN, KCNH1, ASB15, ABCA9, SLC34A2
